Set: Edoxaban (tosylate monohydrate)_HCT15
Species: Homo sapiens
Database: Harmonizome dataset Tahoe Therapeutics Tahoe 100M Perturbation Atlas
Description: Edoxaban (tosylate monohydrate) perturbation in HCT15 cell line (Tahoe Therapeutics)
Set type: drug perturbation
Association: gene-drug perturbation associations by differential expression of gene following drug perturbation
Measurement: gene expression by RNA-seq

Increased expression (100):
- MYH9 (myosin heavy chain 9)
- GBE1 (1,4-alpha-glucan branching enzyme 1)
- RPL3 (ribosomal protein L3)
- SRRM2 (serine/arginine repetitive matrix 2)
- DSPP (dentin sialophosphoprotein)
- VEGFA (vascular endothelial growth factor A)
- PPP1R15A (protein phosphatase 1 regulatory subunit 15A)
- ENO1 (enolase 1)
- ERRFI1 (ERBB receptor feedback inhibitor 1)
- P4HA1 (prolyl 4-hydroxylase subunit alpha 1)
- ANKRD11 (ankyrin repeat domain 11)
- YEATS2 (YEATS domain containing 2)
- SLC2A3 (solute carrier family 2 member 3)
- NUP58 (nucleoporin 58)
- TOP2A (DNA topoisomerase II alpha)
- HNRNPA1 (heterogeneous nuclear ribonucleoprotein A1)
- TMF1 (TATA element modulatory factor 1)
- NDRG1 (N-myc downstream regulated 1)
- LUC7L3 (LUC7 like 3 pre-mRNA splicing factor)
- PCM1 (pericentriolar material 1)
- PCBP2 (poly(rC) binding protein 2)
- UBA6 (ubiquitin like modifier activating enzyme 6)
- HNRNPU (heterogeneous nuclear ribonucleoprotein U)
- BNIP3L (BCL2 interacting protein 3 like)
- PKM (pyruvate kinase M1/2)
- KTN1 (kinectin 1)
- NUMA1 (nuclear mitotic apparatus protein 1)
- RBPJ (recombination signal binding protein for immunoglobulin kappa J region)
- WSB1 (WD repeat and SOCS box containing 1)
- SRRM1 (serine and arginine repetitive matrix 1)
- UACA (uveal autoantigen with coiled-coil domains and ankyrin repeats)
- PLOD2 (procollagen-lysine,2-oxoglutarate 5-dioxygenase 2)
- SPTAN1 (spectrin alpha, non-erythrocytic 1)
- POFUT4 (protein O-fucosyltransferase 4)
- ZFC3H1 (zinc finger C3H1-type containing)
- HYOU1 (hypoxia up-regulated 1)
- PRRC2C (proline rich coiled-coil 2C)
- TBC1D22A (TBC1 domain family member 22A)
- CDK19 (cyclin dependent kinase 19)
- TAF15 (TATA-box binding protein associated factor 15)
- TPM3 (tropomyosin 3)
- CCNL1 (cyclin L1)
- MKRN1 (makorin ring finger protein 1)
- KDM7A (lysine demethylase 7A)
- CEP250 (centrosomal protein 250)
- RAB6A (RAB6A, member RAS oncogene family)
- HIVEP2 (HIVEP zinc finger 2)
- SFPQ (splicing factor proline and glutamine rich)
- PABPC1 (poly(A) binding protein cytoplasmic 1)
- HUWE1 (HECT, UBA and WWE domain containing E3 ubiquitin protein ligase 1)
- DDIT4 (DNA damage inducible transcript 4)
- HELZ (helicase with zinc finger)
- SETD5 (SET domain containing 5)
- SRSF11 (serine and arginine rich splicing factor 11)
- SH3GL1 (SH3 domain containing GRB2 like 1, endophilin A2)
- ANKRD36 (ankyrin repeat domain 36)
- ESYT2 (extended synaptotagmin 2)
- XPOT (exportin for tRNA)
- INSIG2 (insulin induced gene 2)
- CCNG2 (cyclin G2)
- PDE4D (phosphodiesterase 4D)
- SUPT6H (SPT6 homolog, histone chaperone and transcription elongation factor)
- MYL6 (myosin light chain 6)
- EEF2 (eukaryotic translation elongation factor 2)
- ZNF160 (zinc finger protein 160)
- PGM3 (phosphoglucomutase 3)
- ESRP1 (epithelial splicing regulatory protein 1)
- RPS3 (ribosomal protein S3)
- ATF4 (activating transcription factor 4)
- CPNE1 (copine 1)
- MIDEAS (mitotic deacetylase associated SANT domain protein)
- SEPTIN9 (septin 9)
- HILPDA (hypoxia inducible lipid droplet associated)
- RNMT (RNA guanine-7 methyltransferase)
- ENO2 (enolase 2)
- ZNF292 (zinc finger protein 292)
- RSRP1 (arginine and serine rich protein 1)
- DNM2 (dynamin 2)
- ARGLU1 (arginine and glutamate rich 1)
- ATXN1 (ataxin 1)
- GTPBP2 (GTP binding protein 2)
- DDX39B (DExD-box helicase 39B)
- NFE2L1 (NFE2 like bZIP transcription factor 1)
- RUNX1 (RUNX family transcription factor 1)
- MAP2K1 (mitogen-activated protein kinase kinase 1)
- ADD3 (adducin 3)
- KMT2E (lysine methyltransferase 2E (inactive))
- PLEC (plectin)
- LRRFIP1 (LRR binding FLII interacting protein 1)
- FUBP1 (far upstream element binding protein 1)
- SLK (STE20 like kinase)
- PRKAR1A (protein kinase cAMP-dependent type I regulatory subunit alpha)
- SSRP1 (structure specific recognition protein 1)
- TNIP1 (TNFAIP3 interacting protein 1)
- RALGAPA2 (Ral GTPase activating protein catalytic subunit alpha 2)
- SHB (SH2 domain containing adaptor protein B)
- MXI1 (MAX interactor 1, dimerization protein)
- NRDC (nardilysin convertase)
- FLNB (filamin B)
- MYH14 (myosin heavy chain 14)

Decreased expression (100):
- GAPDH (glyceraldehyde-3-phosphate dehydrogenase)
- HSPA5 (heat shock protein family A (Hsp70) member 5)
- AHNAK (AHNAK nucleoprotein)
- TPT1 (tumor protein, translationally-controlled 1)
- TXNRD1 (thioredoxin reductase 1)
- LOC112694756 (uncharaterized LOC112694756)
- IMMP2L (inner mitochondrial membrane peptidase subunit 2)
- HSP90B1 (heat shock protein 90 beta family member 1)
- ANXA2 (annexin A2)
- TMSB10 (thymosin beta 10)
- UBE2E2 (ubiquitin conjugating enzyme E2 E2)
- MBD5 (methyl-CpG binding domain protein 5)
- HMGA1 (high mobility group AT-hook 1)
- FHIT (fragile histidine triad diadenosine triphosphatase)
- ZFAND3 (zinc finger AN1-type containing 3)
- RAB7A (RAB7A, member RAS oncogene family)
- TENM3 (teneurin transmembrane protein 3)
- RPS24 (ribosomal protein S24)
- ARL6IP1 (ARL6 interacting reticulophagy regulator 1)
- COPB2 (coat protein complex I subunit beta 2)
- HDLBP (high density lipoprotein binding protein)
- LMAN1 (lectin, mannose binding 1)
- MED13L (mediator complex subunit 13L)
- FAT1 (FAT atypical cadherin 1)
- FTL (ferritin light chain)
- FUS (FUS DNA/RNA binding protein)
- APBB2 (amyloid beta precursor protein binding family B member 2)
- SQSTM1 (sequestosome 1)
- RPL27A (ribosomal protein L27a)
- RRBP1 (ribosome binding protein 1)
- RPLP0 (ribosomal protein lateral stalk subunit P0)
- LDHA (lactate dehydrogenase A)
- FAF1 (Fas associated factor 1)
- CANX (calnexin)
- SPIDR (scaffold protein involved in DNA repair)
- RBM39 (RNA binding motif protein 39)
- SEC31A (SEC31 homolog A, COPII component)
- HSP90AA1 (heat shock protein 90 alpha family class A member 1)
- VCL (vinculin)
- NF1 (neurofibromin 1)
- ARF4 (ARF GTPase 4)
- TBC1D4 (TBC1 domain family member 4)
- TMEM263 (transmembrane protein 263)
- ANKHD1 (ankyrin repeat and KH domain containing 1)
- UGDH (UDP-glucose 6-dehydrogenase)
- PPP2CA (protein phosphatase 2 catalytic subunit alpha)
- FRMD5 (FERM domain containing 5)
- NQO1 (NAD(P)H quinone dehydrogenase 1)
- TCF12 (transcription factor 12)
- TAS2R14 (taste 2 receptor member 14)
- ANKRD17 (ankyrin repeat domain 17)
- SRP72 (signal recognition particle 72)
- CD2AP (CD2 associated protein)
- KRT8 (keratin 8)
- OGA (O-GlcNAcase)
- EGR1 (early growth response 1)
- JMJD1C (jumonji domain containing 1C)
- IARS1 (isoleucyl-tRNA synthetase 1)
- SDC4 (syndecan 4)
- MORF4L2 (mortality factor 4 like 2)
- GNB1 (G protein subunit beta 1)
- HNRNPK (heterogeneous nuclear ribonucleoprotein K)
- RPLP1 (ribosomal protein lateral stalk subunit P1)
- DDX5 (DEAD-box helicase 5)
- EIF4G3 (eukaryotic translation initiation factor 4 gamma 3)
- ARF1 (ARF GTPase 1)
- FTH1 (ferritin heavy chain 1)
- GPHN (gephyrin)
- PTPRK (protein tyrosine phosphatase receptor type K)
- RAD21 (RAD21 cohesin complex component)
- BZW1 (basic leucine zipper and W2 domains 1)
- MON2 (MON2 regulator of endosome-to-Golgi trafficking)
- TUBB4B (tubulin beta 4B class IVb)
- EZR (ezrin)
- ZC3H12B (zinc finger CCCH-type containing 12B)
- EXOC6B (exocyst complex component 6B)
- RPL11 (ribosomal protein L11)
- RAB1A (RAB1A, member RAS oncogene family)
- PDIA3 (protein disulfide isomerase family A member 3)
- USP9Y (ubiquitin specific peptidase 9 Y-linked)
- PATJ (PATJ crumbs cell polarity complex component)
- HSPD1 (heat shock protein family D (Hsp60) member 1)
- RTN3 (reticulon 3)
- SMYD3 (SET and MYND domain containing 3)
- SEPTIN2 (septin 2)
- CCT4 (chaperonin containing TCP1 subunit 4)
- AP3B1 (adaptor related protein complex 3 subunit beta 1)
- EXOC4 (exocyst complex component 4)
- BRWD3 (bromodomain and WD repeat domain containing 3)
- S100A10 (S100 calcium binding protein A10)
- NFAT5 (nuclear factor of activated T cells 5)
- RPL35A (ribosomal protein L35a)
- PUM2 (pumilio RNA binding family member 2)
- CCND1 (cyclin D1)
- SCD (stearoyl-CoA desaturase)
- RPS21 (ribosomal protein S21)
- BRAF (B-Raf proto-oncogene, serine/threonine kinase)
- AK1 (adenylate kinase 1)
- RPS8 (ribosomal protein S8)
- DLG1 (discs large MAGUK scaffold protein 1)
